Gene list: HCV JFH1_168Hour-Huh7_None_GSE29889
Species: Homo sapiens
Database: Harmonizome dataset GEO Signatures of Differentially Expressed Genes for Viral Infections
Study: GSE29889
Link: http://www.ncbi.nlm.nih.gov/geo/query/acc.cgi?acc=GSE29889
Set type: virus perturbation
Association: gene-virus associations by differential expression of gene following viral infection
Measurement: gene expression by microarray

Increased expression (300):
THRA, PNPT1, CCND2, UBR2, PAK1, B3GALT2, KIAA0753, DDX21, RANBP10, FOXP1, TSC22D3, NFIL3, KDM6B, SPIN4, TDRD7, H3C11, C5, TRIP4, PAPPA, BCL11A, CUL3, KIF3B, RBMS1, BRD8, GARRE1,
FOSL2, FAT3, RAB3GAP2, ZNF461, CUL1, SARS1, LRRC70, JAK2, RRAGC, TMEM216, FILIP1L, BMAL2, LPIN1, PCK2, CRNKL1, LARP4B, TBC1D1, SRPK2, SMOX, MYC, STX3, PDE8A, AK7, CLEC12B, TOMM7,
AP2A2, SETD7, EML5, YTHDF2, SNHG6, ADNP2, RABGAP1, NUCLEOLIN, MAP1LC3B, KMT5B, CACUL1, ZNF235, EIF3A, TUT7, SPATA22, CNOT1, ZNF665, LCAT, AMD1, DHX15, PHLPP1, SLC26A11, CCDC174, NEMP1, PUM1,
RO60, RPS6KC1, AP4E1, FAM162A, AUTS2, CEPT1, LRPPRC, WASHC5, ATAD2B, A1CF, PDE4D, CMTM6, DCP1A, MSH5, TJP1, PSMA2, USP13, KLF9, EFNA1, AFTPH, SNHG32, SH3D19, OXSR1, TERF1, ZPLD1,
MKKS, KIF7, BEX1, PPARGC1A, TRIO, KIFAP3, TTLL5, SGK1, LOC401068, PDCD6IP, VPS9D1, GHRHR, GADD45B, ODC1, BBX, AHI1, GORASP1, IQCH, EPHB2, CSDE1, CUL2, BRD4, ACTR3C, PTPDC1, UVRAG,
MAP2K4, ZNF606, APLF, ZNF41, ITSN1, GIGYF2, NUB1, NDUFAB1, MAFG, AQR, PSMD1, RUSC2, AARS1, NFKBIE, DPP10, PARP8, LRRC49, ATP6V1E1, FHIP2A, ZNF558, MLH1, NKIRAS1, STX16, PRKAG2, ANKRD26,
ZNF114, ID4, CKAP5, SLC9D1, PRKCI, HAMP, MYRIP, OGT, ZFYVE26, PALB2, GPATCH1, NAMPT, SLC7A1, C1orf74, HESX1, PPM1E, KIAA0586, ONECUT2, RAB23, PTPN4, AFP, FOXO3, IRAK4, CADM2, PON1,
NUP50, HMGCS1, PHF20, NEK3, KDM4C, RBM5, PRDM4, EPB41L2, CSTA, IER2, EIF1, C2CD2, BTN2A1, ZEB2, TRIB3, SOCS2, NOSTRIN, NR2C1, KHDC4, KCNT2, SEC61G, NUDT9, UNC13C, LOC729970, KPNA5,
CCDC15, SLC4A1AP, SH3TC1, SESN2, PCNT, UTP20, TTF1, ICA1, RFC1, ISG20, PTHLH, PRKDC, DDX43, LINC00261, CNTNAP4, GPATCH8, KIF2A, F5, OXTR, DOCK7, TMEM167B, RAI14, SETD5, PILRB, TRIM2,
DGKQ, SHC2, XPO4, UIMC1, NARS1, MTDH, PHLPP2, SPG11, USP14, CEP112, FNIP1, METTL3, ABCA5, PDGFB, PPP2R5B, KIF5C, AVPR2, KATNA1, OSGIN1, ZNF621, KL, PRSS16, CDKN2AIP, ECD, WAC,
XK, SELENOI, TFAM, CAPN7, DYM, KAT6A, LIN28B, SH3BGR, RPS6, LAIR2, ZFX, PTPRK, ZNF266, HMGCR, FEM1B, CCNG1, KDM3A, RBPJ, ZNF827, ZMPSTE24, BACH2, BLM, SMARCC1, EPG5, AP3M2,
C8orf44, ZNF26, RFTN2, TIAL1, AMDHD1, TYW1, TARS1, PCDHB1, MIPOL1, FZD5, ARIH2OS, YEATS2, CLCN3, MAPK6, RPN2, CDK17, SYNRG, COX6C, SLC44A1, UBE2QL1, VXN, TOGARAM1, ENPP1, SH2B3, PGGT1B

Decreased expression (300):
PAK4, MAPKBP1, RNF181, IMPA2, XXYLT1, MUC1, BCL7C, ARID3A, SYNGR1, CARHSP1, HEMGN, INSM1, HRAS, RNF167, CPN1, EPCIP, SPHK2, CYC1, RNF208, PRELID1, CCDC86, RANBP3, TMEM219, DKK2, CD5,
IRAK1, MKS1, LRP3, NR0B2, RFC5, TXNDC5, GPAA1, LOC100129129, FAM89B, NKX2-5, RRBP1, NDUFB4, COMMD4, HOXB7, CTSF, GALNT2, PTGER3, LYPLA2P1, ZFPM1, H2AX, STX10, NHP2, PTGES3, TPI1, SSBP4,
SFXN5, GRK2, ADAMTSL1, EVL, BHMT2, MLEC, SCNN1B, ACADS, FASTK, TDRD10, MRPL24, NME4, ABCB6, CDC42BPB, EXOC7, GDI1, AGMAT, ERCC1, LEP, GLTPD2, ANAPC15, HLA-DRB1, NF2, ITM2A, SNN,
MSRB1, ADARB2-AS1, KRTAP3-1, CETN1, TNFRSF11A, SLC46A1, RAB15, CYREN, AGRN, IFFO1, GPR68, KHSRP, DEXI, DCAF4L2, SLC22A7, TPRN, CMBL, TIRAP, PCBP2, PRDX6, COL2A1, OR52D1, HSPA5, TMEM106C, P2RX2,
MRPS24, KHK, UNC119, PSMB4, KAT8, RPS11, TAFAZZIN, CHST12, TAS2R38, LMF2, KRT4, GAPDH, SLC45A3, PML, MGLL, FGF9, CRMA, DALRD3, UBE2L6, FBXW5, B3GALT6, CDK5, ORAI2, PDZD7, KIF1C,
LRPAP1, WDTC1, STRA13, EIF3G, PIK3C2B, VWA1, PRMT7, CD276, IMPDH1, TRIM21, FER1L4, CHAF1A, TUBB4B, SLC30A3, NOX1, URB2, CA3, TRPT1, C1orf115, NAA60, GM2A, SLC25A21, MED27, IDH2, NHERF1,
TMEM132A, PRELP, ARF5, KIFC3, UBL7, TAF6L, PDXK, PDE6B, GATAD2A, NOL6, KCNMB4, SRSF9, HAVCR2, NAXE, SDCBP2, UROS, EXTL3, LAS1L, TMEM141, TMSB15A, IFRD2, SNRPB, AGXT, IDH3G, C16orf54,
LY6S-AS1, LRP10, ACD, ADGRF3, ATP6V0E2, LCP1, PC, PTGER1, SEPTIN9, POLDIP2, KCTD7, ACOT7, DPP3, TUBB6, KNG1, MTHFD1L, SPCS1, LMF1, RRM2, MEX3D, COL3A1, PEPD, TBC1D13, RBMS2, ETHE1,
FHL2, ETNK2, AGT, METRN, TADA3, VIL1, SMO, KLHL22, CANT1, GNG3, KLK12, C6orf15, OGFR, LARGE1, SUCLG1, HNF4A, PABPC4, ECI2, ANKS6, TBXA2R, MIER2, WDR4, AXIN1, SLC35F3, CAPZB,
APEH, PRDX4, MYL6B, ESR1, GCAT, PALM, KRT23, PSMC4, MTCH1, DGAT2, LEF1, RTN2, CHAD, NUP210, YIPF5, SLC25A39, AKR1A1, NRGN, IGFBP4, JTB, PTPRF, S100G, LOC100128361, SAMD5, GTF3C2,
LRRC32, WIPI2, JRK, TMEM31, TXN2, DHDDS, SRC, ZNF672, ENTPD6, SURF1, CTSE, HAUS7, DHPS, SNAPIN, TTYH3, VIP, PIK3R2, ACTR1B, PITPNB, FLOT1, SLC29A4, SLC19A1, GAMT, RAC2, GDF3,
PYCR1, CROCCP2, MEA1, PDAP1, LURAP1, PGM5, B4GALT1, VAMP8, TMEM184B, LSM4, ASGR1, NDUFS3, PLEKHJ1, TIMM8B, POLR3H, PPOX, FIBP, FAM117A, WNT4, TAGAP, FAM120AOS, PAXX, PRXL2B, ENHO, WNT10B
